# CPC008 A549 6H-ncgc00167398-02-10.0

Organism: Homo sapiens
Source: Enrichr library LINCS L1000 Chem Pert
Set type: genes differentially expressed after treatment with a drug or compound
Resource: https://clue.io/

Up-regulated or higher (114):
- ACO2 (aconitase 2)
- ADA2 (adenosine deaminase 2)
- ADRA1A (adrenoceptor alpha 1A)
- ADRA2C (adrenoceptor alpha 2C)
- AFF1 (ALF transcription elongation factor 1)
- AHNAK (AHNAK nucleoprotein)
- ALDH18A1 (aldehyde dehydrogenase 18 family member A1)
- ALDH3A1 (aldehyde dehydrogenase 3 family member A1)
- ALPG (alkaline phosphatase, germ cell)
- AP3S2 (adaptor related protein complex 3 subunit sigma 2)
- APAF1 (apoptotic peptidase activating factor 1)
- ARRB2 (arrestin beta 2)
- ASCL1 (achaete-scute family bHLH transcription factor 1)
- ATF4 (activating transcription factor 4)
- ATP2A3 (ATPase sarcoplasmic/endoplasmic reticulum Ca2+ transporting 3)
- ATP2B2 (ATPase plasma membrane Ca2+ transporting 2)
- ATP2B3 (ATPase plasma membrane Ca2+ transporting 3)
- ATP5F1D (ATP synthase F1 subunit delta)
- AZGP1P1 (AZGP1 pseudogene 1)
- B4GALT4 (beta-1,4-galactosyltransferase 4)
- B9D2 (B9 domain containing 2)
- BCKDHB (branched chain keto acid dehydrogenase E1 subunit beta)
- BCKDK (branched chain keto acid dehydrogenase kinase)
- BCL10 (BCL10 immune signaling adaptor)
- CAPZA2 (capping actin protein of muscle Z-line subunit alpha 2)
- CASKIN2 (CASK interacting protein 2)
- CCDC7 (coiled-coil domain containing 7)
- CCL19 (C-C motif chemokine ligand 19)
- CD79B (CD79b molecule)
- CDC14A (cell division cycle 14A)
- DEGS1 (delta 4-desaturase, sphingolipid 1)
- DICER1 (dicer 1, ribonuclease III)
- DKFZP434A062 (uncharacterized LOC26102)
- DNAH3 (dynein axonemal heavy chain 3)
- DNAI2 (dynein axonemal intermediate chain 2)
- DR1 (down-regulator of transcription 1)
- DRD1 (dopamine receptor D1)
- DTNA (dystrobrevin alpha)
- DYNC1LI2 (dynein cytoplasmic 1 light intermediate chain 2)
- EPS8L1 (EPS8 signaling adaptor L1)
- ERG (ETS transcription factor ERG)
- FBXL12 (F-box and leucine rich repeat protein 12)
- FN1 (fibronectin 1)
- FOXN1 (forkhead box N1)
- FYN (FYN proto-oncogene, Src family tyrosine kinase)
- GFAP (glial fibrillary acidic protein)
- GNAS (GNAS complex locus)
- GORASP2 (golgi reassembly stacking protein 2)
- HADH (hydroxyacyl-CoA dehydrogenase)
- HAVCR1 (hepatitis A virus cellular receptor 1)
- HEATR1 (HEAT repeat containing 1)
- HEBP1 (heme binding protein 1)
- HLF (HLF transcription factor, PAR bZIP family member)
- HLTF (helicase like transcription factor)
- HMBS (hydroxymethylbilane synthase)
- HSPH1 (heat shock protein family H (Hsp110) member 1)
- HUS1 (HUS1 checkpoint clamp component)
- IDS (iduronate 2-sulfatase)
- IFNA2 (interferon alpha 2)
- IFT81 (intraflagellar transport 81)
- IL16 (interleukin 16)
- IMPG1 (interphotoreceptor matrix proteoglycan 1)
- IPO7 (importin 7)
- ITCH (itchy E3 ubiquitin protein ligase)
- ITGA2 (integrin subunit alpha 2)
- ITGA2B (integrin subunit alpha 2b)
- KCND2 (potassium voltage-gated channel subfamily D member 2)
- KCND3 (potassium voltage-gated channel subfamily D member 3)
- KCNMA1 (potassium calcium-activated channel subfamily M alpha 1)
- KLHL35 (kelch like family member 35)
- KRIT1 (KRIT1 ankyrin repeat containing)
- KRT19P2 (keratin 19 pseudogene 2)
- LAMA2 (laminin subunit alpha 2)
- LONP2 (lon peptidase 2, peroxisomal)
- LOXL2 (lysyl oxidase like 2)
- MELK (maternal embryonic leucine zipper kinase)
- MYO1F (myosin IF)
- NALF2 (NALCN channel auxiliary factor 2)
- NEU2 (neuraminidase 2)
- NOX1 (NADPH oxidase 1)
- NPAS1 (neuronal PAS domain protein 1)
- NPR2 (natriuretic peptide receptor 2)
- NQO2 (N-ribosyldihydronicotinamide:quinone dehydrogenase 2)
- NR0B1 (nuclear receptor subfamily 0 group B member 1)
- NR0B2 (nuclear receptor subfamily 0 group B member 2)
- NR2E3 (nuclear receptor subfamily 2 group E member 3)
- OGFRL1 (opioid growth factor receptor like 1)
- PPFIBP2 (PPFIB scaffold protein 2)
- PPIA (peptidylprolyl isomerase A)
- PREPL (prolyl endopeptidase like)
- PRL (prolactin)
- PRNP (prion protein (Kanno blood group))
- PTK2B (protein tyrosine kinase 2 beta)
- PTPN18 (protein tyrosine phosphatase non-receptor type 18)
- PTPN22 (protein tyrosine phosphatase non-receptor type 22)
- PVR (PVR cell adhesion molecule)
- RECK (reversion inducing cysteine rich protein with kazal motifs)
- RENBP (renin binding protein)
- RETREG2 (reticulophagy regulator family member 2)
- REX1BD (required for excision 1-B domain containing)
- SMG7-AS1 (SMG7 antisense RNA 1)
- STUM (stum, mechanosensory transduction mediator homolog)
- SYNRG (synergin gamma)
- TADA3 (transcriptional adaptor 3)
- TAF4 (TATA-box binding protein associated factor 4)
- TBC1D1 (TBC1 domain family member 1)
- TCF12 (transcription factor 12)
- TFDP2 (transcription factor Dp-2)
- TMEM144 (transmembrane protein 144)
- TNFAIP8 (TNF alpha induced protein 8)
- UBAP2L (ubiquitin associated protein 2 like)
- ZBTB38 (zinc finger and BTB domain containing 38)
- ZNF16 (zinc finger protein 16)
- ZNF329 (zinc finger protein 329)

Down-regulated or lower (133):
FGF5 CEP83 FHL1 SRSF11 PPP1R17 ZYX WASF3 DCTN4 COG7 ABCG1 ZNRF4 ADAR ADA FADS1 UBR5 ZNF839 CX3CR1 BEX4 CEP164 GYPA SPATA6L ZSCAN16 ANKRD10 CTAG2 ITIH4
ELAVL1 GPATCH3 ACTG1 KHDRBS3 ZSCAN12 FBXO41 GADD45A PAQR5 FH CREM IL1B ITGB5 CYP39A1 IGFBP3 DLG5 RITA1 ZPBP VAPB INPP5D PLEKHH3 MAMLD1 KAT7 SLC35A1 CSNK1A1 FFAR2
HGSNAT ARHGAP33 APLP2 FOXO4 ASGR2 CD46 RBM34 FAM120A CHRD ZRSR2 FKBP2 CYP2A7 TPD52L2 ADH1B EEF1E1 HTR2C ALCAM GRIN1 OSGIN1 PIK3R4 CYP1A2 ZP2 FGFR2 CAPZB LCOR
APPBP2 ACSBG2 POLR1HASP CHRNG ADO PRG4 FPR3 DDAH2 EGFR CD44 PRY DDX41 PSMA7 DDAH1 CASP3 EDA AKR1C1 GDPD5 EDNRB FLOT1 FOXF1 CEBPB APP DUSP1 DNAI1
CAMSAP2 ADIPOR2 APOBEC3G WASHC4 NR1I2 TNFRSF4 CPT2 ZNF93 GABRA4 NFKBIE HLA-DQB1 DNAJC16 AKR7A3 PCM1 IDS ZZEF1 KIF2C ZNF84 KRAS DIAPH3 CTSE NPRL2 MTMR2 DNAH9 RHOV
HFE TFDP1 FAM13A IPO13 COG4 CELSR3 DDR1 ZNHIT1
